Organism: Homo sapiens
Source: Enrichr library LINCS L1000 Chem Pert
Set type: genes differentially expressed after treatment with a drug or compound
Resource: https://clue.io/

Up-regulated or higher (68):
- CCN1 (cellular communication network factor 1)
- RPS27L (ribosomal protein S27 like)
- GLRX (glutaredoxin)
- KRT15 (keratin 15)
- ALDH1A3 (aldehyde dehydrogenase 1 family member A3)
- KCTD5 (potassium channel tetramerization domain containing 5)
- SMAD3 (SMAD family member 3)
- MSN (moesin)
- SNAI2 (snail family transcriptional repressor 2)
- FOSL1 (FOS like 1, AP-1 transcription factor subunit)
- FDXR (ferredoxin reductase)
- CFLAR (CASP8 and FADD like apoptosis regulator)
- PROM1 (prominin 1)
- TIGAR (TP53 induced glycolysis regulatory phosphatase)
- SQSTM1 (sequestosome 1)
- KRT18 (keratin 18)
- DDB2 (damage specific DNA binding protein 2)
- INPP1 (inositol polyphosphate-1-phosphatase)
- TRIM22 (tripartite motif containing 22)
- EXOSC4 (exosome component 4)
- TAX1BP3 (Tax1 binding protein 3)
- MAF (MAF bZIP transcription factor)
- MAFF (MAF bZIP transcription factor F)
- PODXL (podocalyxin like)
- LXN (latexin)
- CLEC2B (C-type lectin domain family 2 member B)
- LAMC2 (laminin subunit gamma 2)
- BTG2 (BTG anti-proliferation factor 2)
- GADD45A (growth arrest and DNA damage inducible alpha)
- ACTN1 (actinin alpha 1)
- MICALL1 (MICAL like 1)
- VCL (vinculin)
- TOB1 (transducer of ERBB2, 1)
- PDLIM4 (PDZ and LIM domain 4)
- DLC1 (DLC1 Rho GTPase activating protein)
- DUSP6 (dual specificity phosphatase 6)
- RALGDS (ral guanine nucleotide dissociation stimulator)
- RAB27A (RAB27A, member RAS oncogene family)
- SLC2A3 (solute carrier family 2 member 3)
- CCND2 (cyclin D2)
- KIZ (kizuna centrosomal protein)
- HES1 (hes family bHLH transcription factor 1)
- LRP10 (LDL receptor related protein 10)
- LGALS1 (galectin 1)
- MSX1 (msh homeobox 1)
- LAMA3 (laminin subunit alpha 3)
- CX3CL1 (C-X3-C motif chemokine ligand 1)
- ZMAT3 (zinc finger matrin-type 3)
- GABRP (gamma-aminobutyric acid type A receptor subunit pi)
- CDKN1A (cyclin dependent kinase inhibitor 1A)
- SESN1 (sestrin 1)
- ITGAV (integrin subunit alpha V)
- SERPINE1 (serpin family E member 1)
- CADM1 (cell adhesion molecule 1)
- CXCL13 (C-X-C motif chemokine ligand 13)
- QPCT (glutaminyl-peptide cyclotransferase)
- BHLHE41 (basic helix-loop-helix family member e41)
- GDF15 (growth differentiation factor 15)
- CEMIP (cell migration inducing hyaluronidase 1)
- TUBB6 (tubulin beta 6 class V)
- EGR1 (early growth response 1)
- SPOCK1 (SPARC (osteonectin), cwcv and kazal like domains proteoglycan 1)
- IER3 (immediate early response 3)
- COPS7A (COP9 signalosome subunit 7A)
- IGFBP3 (insulin like growth factor binding protein 3)
- SCPEP1 (serine carboxypeptidase 1)
- S100A4 (S100 calcium binding protein A4)
- SAT1 (spermidine/spermine N1-acetyltransferase 1)

Down-regulated or lower (70):
ABCC4, ABLIM1, ARPP19, ASNS, ASPM, ASS1, ATP2B1, BAD, BIRC5, C1R, C6orf62, CCNA2, CD24, CDC25A, CDC25B, CDCA4, CDKN3, CEACAM6, CENPF, CHEK2, CLU, CRELD2, CRISP3, CYP1B1, CYP51A1,
DEFB1, DTL, EFEMP1, EZR, FBLN5, HMGB2, HMGCS1, IDI1, IGKC, IGL, IMPA2, KDELR2, KIF18B, KLK11, LGALS3BP, MAFB, MATN2, MCM10, MCM7, MELK, MKI67, MYBL2, NEIL3, NFIB, NMU,
NR1H2, PBK, PHGDH, PLEKHJ1, PLK1, POLE2, PRC1, PSPH, PTP4A2, PXMP2, SIVA1, SLC7A11, SYBU, TCFL5, TFF3, TMPO, TNNT1, TUBB2A, UBE2C, VCAN

Gene set: LJP008 HEPG2 24H-LY2603618-1.11
